Organism: Homo sapiens
Source: Enrichr library LINCS L1000 Chem Pert
Set type: genes differentially expressed after treatment with a drug or compound
Resource: https://clue.io/

Up-regulated or higher (62):
- ALDOC (aldolase, fructose-bisphosphate C)
- ANPEP (alanyl aminopeptidase, membrane)
- ARID4B (AT-rich interaction domain 4B)
- ASPM (assembly factor for spindle microtubules)
- AURKA (aurora kinase A)
- BASP1 (brain abundant membrane attached signal protein 1)
- CCNB2 (cyclin B2)
- CDC20 (cell division cycle 20)
- CENPE (centromere protein E)
- CENPF (centromere protein F)
- CHRDL1 (chordin like 1)
- CITED2 (Cbp/p300 interacting transactivator with ED-rich tail 2)
- CLGN (calmegin)
- CNN3 (calponin 3)
- CSNK1D (casein kinase 1 delta)
- CSRP2 (cysteine and glycine rich protein 2)
- CYTH1 (cytohesin 1)
- DENND1B (DENN domain containing 1B)
- ENPP2 (ectonucleotide pyrophosphatase/phosphodiesterase 2)
- EPHX1 (epoxide hydrolase 1)
- FBXO21 (F-box protein 21)
- FOXO4 (forkhead box O4)
- GTSE1 (G2 and S-phase expressed 1)
- H1-2 (H1.2 linker histone, cluster member)
- H2BC12 (H2B clustered histone 12)
- H2BC12L (H2B clustered histone 12 like)
- H2BC5 (H2B clustered histone 5)
- H2BC8 (H2B clustered histone 8)
- HLA-DQA1 (major histocompatibility complex, class II, DQ alpha 1)
- HMG20B (high mobility group 20B)
- HMGB3 (high mobility group box 3)
- HMGN3 (high mobility group nucleosomal binding domain 3)
- HMMR (hyaluronan mediated motility receptor)
- IFI27 (interferon alpha inducible protein 27)
- IGFBP7 (insulin like growth factor binding protein 7)
- KIF14 (kinesin family member 14)
- KIF5B (kinesin family member 5B)
- MFAP5 (microfibril associated protein 5)
- NDC80 (NDC80 kinetochore complex component)
- NOSIP (nitric oxide synthase interacting protein)
- NPTX2 (neuronal pentraxin 2)
- OSBPL8 (oxysterol binding protein like 8)
- PLK1 (polo like kinase 1)
- PRUNE2 (prune homolog 2 with BCH domain)
- PSRC1 (proline and serine rich coiled-coil 1)
- RGS1 (regulator of G protein signaling 1)
- RSRP1 (arginine and serine rich protein 1)
- SH3BGRL (SH3 domain binding glutamate rich protein like)
- SLC26A2 (solute carrier family 26 member 2)
- SPAG5 (sperm associated antigen 5)
- TNNT1 (troponin T1, slow skeletal type)
- TPM1 (tropomyosin 1)
- TPSAB1 (tryptase alpha/beta 1)
- TPSB2 (tryptase beta 2)
- TUBA1A (tubulin alpha 1a)
- TUBB2A (tubulin beta 2A class IIa)
- TUBB6 (tubulin beta 6 class V)
- TUSC3 (tumor suppressor candidate 3)
- UBE2S (ubiquitin conjugating enzyme E2 S)
- WASHC4 (WASH complex subunit 4)
- YKT6 (YKT6 vesicular SNARE protein)
- ZNF292 (zinc finger protein 292)

Down-regulated or lower (64):
ABLIM1 AMIGO2 ANXA10 BGN BHLHE41 CA12 CALB1 CD59 CDC25A CEACAM1 CEACAM5 CEACAM6 CFI CLNS1A COL3A1 CRYBG1 CXCL9 DDX10 DDX21 DUSP2 DUSP6 EDNRA ESR1 F2RL1 F5
FABP5 FERMT1 FKBP5 FOXO1 GDF15 GPRC5A GSAP HBB HOXA5 IFRD2 IGL IQGAP1 KANK1 MAP3K5 MRPL3 MSH6 MXRA5 MYC NAMPT NAT10 PLAT PLBD1 POSTN PSD3 PSPH
RGS2 RNF128 S100A10 SLC29A1 SLCO4A1 SPARCL1 SPRY2 SULT1C2 TFAP2B TM4SF1 TOMM70 UNG VSNL1 WEE1

Gene list: LJP006 HT29 24H-AZD-7762-0.37
